Gene list: Salmonella HT-29 cells (shCTRL) 7hrs GSE62520
Species: Homo sapiens
Database: Enrichr library RNA-Seq Disease Gene and Drug Signatures from GEO
Study: GSE62520
Set type: genes differentially expressed between conditions of a GEO RNA-seq study
Resource: http://www.ncbi.nlm.nih.gov/geo/

Up-regulated or higher (498):
TUBA4A BCCIP SNRPG HACD3 LLPH GFUS AHSA1 PSMA7 SRPRB S100A16 ARPC2 SF3B5 GOLM1 MT-CO1 HSP90AB1 WDR5 HNRNPDL ATP2A2 EIF4G2 CACYBP RPL7L1 EIF4A3 SEC61B PSMD1 NIBAN2
YWHAG PSMB7 MYBBP1A TCP1 GRWD1 PSMB2 H2AX SNRPD1 GTF3C6 FASN G3BP1 KIF1C ANP32B DNAJB1 SEH1L DPH2 EXOSC4 RNPS1 NOP16 PSMD12 PES1 LPCAT1 CCND3 PPP2CA HSP90B1
DDX39A CHORDC1 MTDH RHOC ZMYND19 TNPO2 LMNB2 TUBB MT-ND2 CDC123 NME2 HNRNPA0 MCM4 CCT3 EBNA1BP2 MT-ND1 CENPB RPL36AL PDCD11 PNP TIMCC HNRNPU SOD2 CCNB1 HSPA8
VCP DYNLL1 SRSF6 MT-CYB E2F4 POLR3K MT-ND3 DEGS1 PRDX1 IMPDH1 HNRNPH3 EIF3A CDK2AP1 YWHAQ ACTB TSLIG3A KPNB1 POLR2F DNTTIP2 TOMM6 PDIA3 SRSF3 NPM1 SRSF2 GPX1
RPL6 TAGLN MRPL4 EIF5B CFL1 LUC7L3 IMP4 SPCS3 LOC102724594 BOP1 NUS1 GSPT1 RPL35 SURF6 HSPD1 POLR2L ATP5F1B MRFAP1 UBE2G2 PSME3 SURF4 TOMM5 YBX3 TAX1BP3 PPID
NXF1 MARCKSL1 TSR1 G0S2 RAN SRSF7 GRPEL1 EIF4G1 DHX9 FARSA CCT7 VDAC1 SLC7A5 NIFK HSPA4 HSPE1 SET ID3 GAL SMURF2 GPATCH4 CCT6A PSMD8 TRIM28 S100A6
GFPT2 UBE2N C9orf78 CCDC137 TXNRD1 SFPQ NOP58 RRS1 ALDH1B1 RRP12 HYOU1 KLF16 HMGB1 TXNDC5 POMP HNRNPR CAVIN1 HNRNPH1 PSMD11 NME1 HNRNPF XRCC6 SLC4A2 PSMC3 CLUH
RRP1B NCLN PSMC4 EIF5 PLEC ERH PPM1G TRIR CBX6 S100A11 TUBA1B H3-3A SF3B6 PPIB ATP6V0D1 UHRF1 AC010970 HES6 IER2 YWHAB SZRD1 CAPN15 FKBP1A SFN VMA21
ANXA1 PPIA SAE1 TIMM17A REXO4 HNRNPM MRPS12 NOL6 PRPF19 CNBP ATP5MC3 ADRM1 RANBP1 SYNGR2 NACC1 ODC1 BMS1 DKC1 LETM1 RPUSD1 NDUFB2 ELOC STIP1 ILF3 ANP32A
KRT18 PTDSS1 SRSF10 SACK1H FEN1 MED22 MTND1P23 NOP56 ELOF1 UCK2 FAU ELAC2 PGAM5 LYAR EIF6 MRPL20 KDELR2 HSPB1 TUBB4B RPS19BP1 ERVK3-1 SNRPB TXNIP TIMP1 ARHGDIA
BANF1 SLC2A6 TIMM13 PRMT1 CD81 NUCLEOLIN YWHAE ETF1 SRSF1 MLEC TOMM22 NOP2 ABCF2 STARD7 EIF1AX C11orf98 CBR1 RBM14 SRM POLR3H JPT2 PRDX2 MBD3 KPNA2 CTPS1
PNO1 TARDBP SSU72 MT1E AMD1 SAPCD2 ILF2 ANXA2 EI24 DDX5 SNRNP70 S100A2 LRRC59 YWHAH MLF2 EMP1 ASB6 NAA15 NIPA2 IFRD2 CLPTM1L TXNL4A PTMA ARPC4 SOD1
NOLC1 STRAP DDX3X TUBA1C MPDU1 UBE2L3 UBE2S PRELID1 DCAF13 HSPA1B DNAJB6 PTGES3 PRDX4 PITPNB SLC25A39 SGTA SDC1 CALR EWSR1 TMEM33 NHP2 TOR3A PUF60 RPP25 ACTR1A
SERF2 MGAT1 ZNF207 ARPC5L TFDP1 TMEM97 MCM3 HMOX2 BRMS1 DDX56 SNU13 LARP1 MANF ENY2 PHLDA2 DHCR24 DUSP7 TASOR2 PMPCA SUB1 RRP7A SRRT ATAD3A MT-CO2 ATP6V0B
CDV3 PABPN1 YKT6 PTGES2 YWHAZ SSBP1 CCT2 SPHK1 EIF3B WDR46 RRP1 TRAF2 H3-3B DNAJA1 BAG3 MRTO4 EIF2S1 EDF1 RRP9 MAT2A ATP1B3 SBDS PPIF TRA2B HARS1
EIF4A1 SNRPD2 TIMM23 MRPL51 H2AZ1 SLC5A6 CKS2 FABP5 PHB1 NAA50 NSUN2 HGH1 SLC39A14 CDC37 HNRNPAB CYCS CBX3 HINT1 PA2G4 CCT5 ST6GALNAC4 PNN POLE3 SLC16A1 FKBP4
KRR1 SMG5 SYNCRIP YBX1 SELENOW DDX21 HSP90AA1 TRMT112 HNRNPA3 TMEM70 RPL22L1 CALM1 CALM2 IL32 UBB PDIA6 RBM8A PCNA IDH3A DYNLL2 SEC61A1 EFHD2 SAR1A BCAP31 FUS
CCDC86 GSTP1 EIF4E PSMA3 GNL3 MT-ATP6 OAZ1 MTA2 RRM2 DCTPP1 BAG2 GTPBP4 SKP1 MRPS26 TM4SF1 EIF5A PDAP1 SELENOT SLC39A7 PSMA4 WDR77 TMA7 PUS1 BST2 GAR1
SCARB1 UQCRFS1 NOC2L SERPINH1 TMED9 U2AF2 ATAD3B NAP1L4 LDHB DRAP1 RPL23 COLGALT1 SLC25A32 PTMS SLC52A2 ALYREF CDKN1A RAB5IF UAP1 RCC2 HNRNPD ARF1 SLC25A3 KIF5B JPT1
PSMA5 MAP2K3 SERBP1 PSMB5 PFN1 TPM3 HSPA5 C1QBP ARF4 TOMM40 PCBP1 TXN RPS6KA4 PDCD5 IPO4 ELOB SLC27A4 C8orf33 MTAP HSBP1 HNRNPA2B1 NDUFB9 POP7

Down-regulated or lower (498):
SNX33, VDAC2, CRTAP, POLR1D, PABPC1, KDM5C, AXL, KCNAB2, UQCRC1, ANKRD13A, PPP2R5C, BTG1, LARS1, GADD45A, CORO1B, NIPSNAP1, HNRNPL, DARS1, PHGDH, PLOD1, SELENON, PCBP2, RPL19, FOXD1, ACADVL,
CHRNB1, AMOTL2, RPS29, EEF1D, NEDD4L, TNFRSF12A, ATP5MC2, EEF1G, EIF3D, RPLP2, HERPUD1, SNHG32, RPL18, ANXA6, GLRX, RIN1, MED15, RPS8, SCD, LRRC75A, RAD23A, PRKDC, PDCD4, IRF2BP2, GPX4,
PKN3, RPS3A, RPS21, ITPR3, CLIP2, SQSTM1, CD9, RPL18A, RPL13A, SH3GLB2, ETV4, FLII, RPL23A, ILK, PPP1R15A, RPL4, RPS10, AHNAK, NONO, RPLP1, STXBP2, RPS16, EIF1, CDCP1, ATXN2L,
GRN, LRP1, GNAS, NABP1, GNPDA1, ERRFI1, DYNC1H1, RPS25, PDLIM2, RPL31, OXA1L, PPP1R3B, CIRBP, PSMD4, MPG, RPL12, RPL9, PRKCSH, VEGFB, HLA-A, NOA1, EIF4B, GAPDH, PFKL, PGM1,
CCDC50, RPL24, FNTA, DDIT4, FKBP15, SERPINB1, ZYX, HNRNPK, RPS14, NAP1L1, PDCD6IP, PGGHG, BCKDK, ZER1, DNTTIP1, NOP53, SREBF2, MIF, TCAF1, UAP1L1, SHC1, CD44, CASC3, HSF1, MTRNR2L8,
GDI2, DUSP5, LCP1, ATN1, DUSP1, PGK1, RPL27, LAMA1, ANGPTL4, CUTA, STX3, LDAF1, HEXB, SLC25A36, HNRNPUL1, RPL26, DPP7, ARLN, ECH1, EXOC4, FEZ2, MT-ND4, SLC38A1, NOB1, HMGCL,
UBXN6, PGAM1, MACF1, SLC2A1, SLC39A1, BCL10, ACTG1, CNOT8, INSIG2, NUCKS1, WSB1, SACK1G, UPP1, PDK1, RHOF, ERCC1, LAMB3, ESYT1, HDAC5, UBC, SPTAN1, UBR4, SUMF2, CTDSP2, RACK1,
RPL32, RPL7A, LASP1, SLC16A3, LAMB2, ZNF581, SERINC3, PHLDA1, PFKP, LTAP1, SCARB2, PPP1R18, IGF2BP2, RPL37, CAPN2, PLCB3, MPI, PNRC1, ADM, BTBD2, RPL5, TPD52, GTF2IRD1, YEATS2, RPS9,
CCN1, MYL12A, RALGDS, EIF3E, RPL10A, MT-ND5, EFL1, PLEKHA2, STMN1, RPS28, OLA1, FRMD4A, MT-ND4L, RUSF1, UBXN1, C8orf58, NAV2, CDC42EP1, ARHGEF28, RPS20, RPS15A, ZNF395, MSANTD3, VMP1, ALDOC,
TBC1D9B, EIF3L, GDF15, HNRNPA1, SLC2A3, RPSA, MYC, GRAMD1A, MTRNR2L12, RPL3, SLC25A6, PCCB, RPS24, CD68, GALE, RPL35A, CDCA7L, CAST, ENTR1, PRRC2B, CTSD, AP2B1, DAPK3, PRPF8, EIF3H,
RBMS2, MKRN1, FOSL1, SF3B3, COPA, ARHGEF2, USP9X, WBP2, CRABP2, DBNDD2, SORBS3, GOLGA2, NBR1, TRIP6, LONP1, PHC2, FKBP10, PFKFB4, RPL30, SF3A2, BLVRB, CAMLG, CNOT1, TPT1, CCNG1,
RPL36, WASF2, PBX2, ENO2, TSPAN3, SERPINE1, ENO1, ZFAND1, RPL7, ASPH, RPS7, HK1, ERO1A, RPS18, ANKZF1, FHL2, SLC3A2, DDX50, RSL24D1, CCNB1IP1, IMPDH2, PERP, SSR3, TBL1XR1, ABCA2,
NRN1, NCAPD2, GLE1, TM4SF19, PXN, SAT2, RPL41, DDX17, CAPN1, LGALS1, CAPG, PHF1, KXD1, GSTO1, RPL17, APP, PKM, PPDPF, HMGB2, ADH5, OSER1, SND1, HMGA1, GTPBP2, NCOA4,
PARD3, PCNX4, BNIP3L, GBE1, CDT1, CDK4, LETMD1, GLG1, MAPKAP1, RP11-572P18, FTL, NFIL3, ENTREP3, RPL8, MAPK3, SLC75A1, RIPK2, SARS1, SHMT2, HK2, SFXN3, EIF4A2, NBAS, TADA3, OCIAD2,
RBFOX2, RPL22, RPS3, PSMD2, VKORC1, ENTPD2, HLA-E, FLNB, DGKI, FKBP8, KDM3A, RPL14, EGLN1, TRPT1, RPS2, RPS6, BAG6, RPL10, EIF3F, ACTR1B, RPLP0, RPL11, NARF, BHLHE40, TRAP1,
SRRM2, RPL28, RPS11, PSAP, GANAB, TGM2, ASB1, FLOT1, PFKM, P4HA2, CENPF, CAPRIN2, RPL29, CASP4, RPL39, GAA, MYH9, P4HA1, WEE1, PLIN2, CSNK2A2, LAMB1, C19orf48P, GYS1, SESN2,
B2M, VPS28, TKT, BRI3, PKN1, CCNI, BAIAP2L1, ABL2, RBMX, PLD3, NUMA1, CCNG2, ZFP36L1, KDSR, MTRNR2L1, OGA, RPS5, NUCB1, DLG4, RPL37A, H1-10, JMJD1C, ATF4, TNNT1, SMS,
ANXA11, LDHA, TMEM59, RPS12, DCTN2, SDCBP, RPL27A, UQCRC2, ETS1, GJC1, CIZ1, ARRB2, RPL36A, CCDC85B, CPNE1, ELP2, TNIP1, RPL23AP42, HADHA, FGFR1, MYOF, MRPL10, DDIT3, RPL13, CYTH2,
HCFC1R1, TPP1, RNF10, OPTN, RAD21, RPS17, H1-0, FAM162A, EEF2, CRAT, MTRNR2L11, PPP2R1A, IGBP1, EPHA2, P4HB, WAC, GCAT, SNRPA, IARS2, DECR1, WLS, SLC44A2, GABARAP, UBALD2, PTPRF,
ALDOA, PODXL, FLNA, HSD17B11, RPS23, KDELR1, GPI, GOLGA2P7, KHNYN, RPS27, RPS2P5, VAT1, NDRG1, LRPPRC, ITGB1, WDR54, GOLGA8A, CA9, RPUSD3, NEU1, LTA4H, HGS, TRIB3
